Gene list: BC-26-LE04_10uM
Species: Homo sapiens
Database: Harmonizome dataset NIBR DRUG-seq U2OS MoA Box Gene Expression Profiles
Description: Dose=10uM, Venlafaxine, 5-HT Reuptake Inhibitors;Norepinephrine Reuptake Inhibitors targeting SLC6A2, SLC6A4 (Novartis, 5656)
Link: https://pubchem.ncbi.nlm.nih.gov/compound/5656
Set type: drug perturbation
Association: gene-drug perturbation associations by differential expression of gene following drug perturbation
Measurement: gene expression by RNA-seq

Increased expression (21):
LGALS1, LSM7, RPS5, RPS18, COX8A, KRT17, GAPDH, MFAP2, EIF5AL1, RPL37A, ESM1, S100A6, SNRPB, LMNA, SNRPA, VPS28, TTLL11, CCT7, OAZ1, BUD31, RPLP2

Decreased expression (120):
- NDUFAF8 (NADH:ubiquinone oxidoreductase complex assembly factor 8)
- NDUFA10 (NADH:ubiquinone oxidoreductase subunit A10)
- SAP18 (Sin3A associated protein 18)
- SAR1A (secretion associated Ras related GTPase 1A)
- SMYD2 (SET and MYND domain containing 2)
- ALDH9A1 (aldehyde dehydrogenase 9 family member A1)
- VTI1B (vesicle transport through interaction with t-SNAREs 1B)
- NTAN1 (N-terminal asparagine amidase)
- NBEAL1 (neurobeachin like 1)
- IFT52 (intraflagellar transport 52)
- ERH (ERH mRNA splicing and mitosis factor)
- PITPNB (phosphatidylinositol transfer protein beta)
- RPS8 (ribosomal protein S8)
- ABI2 (abl interactor 2)
- TEX10 (testis expressed 10)
- DUT (deoxyuridine triphosphatase)
- TSTD1 (thiosulfate sulfurtransferase like domain containing 1)
- MRPL35 (mitochondrial ribosomal protein L35)
- RPS3A (ribosomal protein S3A)
- TOR1A (torsin family 1 member A)
- PSMD11 (proteasome 26S subunit, non-ATPase 11)
- CLTC (clathrin heavy chain)
- BTN3A3 (butyrophilin subfamily 3 member A3)
- FUNDC2 (FUN14 domain containing 2)
- RPL22 (ribosomal protein L22)
- RPL27A (ribosomal protein L27a)
- DDX5 (DEAD-box helicase 5)
- RPS20 (ribosomal protein S20)
- NASP (nuclear autoantigenic sperm protein)
- SUPT20H (SPT20 homolog, SAGA complex component)
- HRNR (hornerin)
- OSTC (oligosaccharyltransferase complex non-catalytic subunit)
- TRRAP (transformation/transcription domain associated protein)
- PABPC4 (poly(A) binding protein cytoplasmic 4)
- ISCU (iron-sulfur cluster assembly enzyme)
- ATG13 (autophagy related 13)
- JPT1 (Jupiter microtubule associated homolog 1)
- LDHA (lactate dehydrogenase A)
- HMGCS1 (3-hydroxy-3-methylglutaryl-CoA synthase 1)
- TUBA1C (tubulin alpha 1c)
- MAX (MYC associated transcriptional regulator X)
- PTPMT1 (protein tyrosine phosphatase mitochondrial 1)
- RSL24D1 (ribosomal L24 domain containing 1)
- HERC2 (HECT and RLD domain containing E3 ubiquitin protein ligase 2)
- RPL23 (ribosomal protein L23)
- RPL4 (ribosomal protein L4)
- RPL9 (ribosomal protein L9)
- SEC11A (SEC11 homolog A, signal peptidase complex subunit)
- TMUB1 (transmembrane and ubiquitin like domain containing 1)
- WAC (WW domain containing adaptor with coiled-coil)
- SND1 (staphylococcal nuclease and tudor domain containing 1)
- MYO19 (myosin XIX)
- COPS7A (COP9 signalosome subunit 7A)
- AGPS (alkylglycerone phosphate synthase)
- CLPTM1L (CLPTM1 like)
- ACTG1 (actin gamma 1)
- MT2A (metallothionein 2A)
- TCP11L1 (t-complex 11 like 1)
- TXNL4A (thioredoxin like 4A)
- XTBD1 (XRN2 binding domain containing 1)
- TARDBP (TAR DNA binding protein)
- TOMM5 (translocase of outer mitochondrial membrane 5)
- DDX1 (DEAD-box helicase 1)
- TAF7 (TATA-box binding protein associated factor 7)
- CHCHD2 (coiled-coil-helix-coiled-coil-helix domain containing 2)
- RNF103-CHMP3 (RNF103-CHMP3 readthrough)
- PHF10 (PHD finger protein 10)
- TUBGCP3 (tubulin gamma complex component 3)
- TBC1D5 (TBC1 domain family member 5)
- TMEM14A (transmembrane protein 14A)
- HDAC1 (histone deacetylase 1)
- FBH1 (F-box DNA helicase 1)
- HAT1 (histone acetyltransferase 1)
- ANXA5 (annexin A5)
- RRM2 (ribonucleotide reductase regulatory subunit M2)
- KCNH8 (potassium voltage-gated channel subfamily H member 8)
- BRF1 (BRF1 general transcription factor IIIB subunit)
- GTF3C2 (general transcription factor IIIC subunit 2)
- DENND5A (DENN domain containing 5A)
- NDUFS1 (NADH:ubiquinone oxidoreductase core subunit S1)
- PBRM1 (polybromo 1)
- TSR3 (TSR3 ribosome maturation factor)
- FANCC (FA complementation group C)
- HSPA14 (heat shock protein family A (Hsp70) member 14)
- TOLLIP (toll interacting protein)
- POLR1E (RNA polymerase I subunit E)
- C1QBP (complement C1q binding protein)
- IDH3A (isocitrate dehydrogenase (NAD(+)) 3 catalytic subunit alpha)
- TRIM41 (tripartite motif containing 41)
- RPS12 (ribosomal protein S12)
- TXNRD1 (thioredoxin reductase 1)
- MAP1LC3B (microtubule associated protein 1 light chain 3 beta)
- COX6C (cytochrome c oxidase subunit 6C)
- BANF1 (barrier to autointegration nuclear assembly factor 1)
- SDHC (succinate dehydrogenase complex subunit C)
- SPC25 (SPC25 component of NDC80 kinetochore complex)
- PAGE2 (PAGE family member 2)
- FLNB (filamin B)
- GTF3C6 (general transcription factor IIIC subunit 6)
- SS18L2 (SS18 like 2)
- NOL7 (nucleolar protein 7)
- HSBP1 (heat shock factor binding protein 1)
- SEC24C (SEC24 homolog C, COPII component)
- EIF4G2 (eukaryotic translation initiation factor 4 gamma 2)
- LSM5 (LSM5 homolog, U6 small nuclear RNA and mRNA degradation associated)
- DDX42 (DEAD-box helicase 42)
- SOWAHC (sosondowah ankyrin repeat domain family member C)
- DCTN5 (dynactin subunit 5)
- LZTR1 (leucine zipper like post translational regulator 1)
- EIF1 (eukaryotic translation initiation factor 1)
- UQCRHL (ubiquinol-cytochrome c reductase hinge protein like)
- MAZ (MYC associated zinc finger protein)
- SWI5 (SWI5 homologous recombination repair protein)
- COTL1 (coactosin like F-actin binding protein 1)
- MAGEH1 (MAGE family member H1)
- DNM1L (dynamin 1L)
- WDFY3 (WD repeat and FYVE domain containing 3)
- ELP5 (elongator acetyltransferase complex subunit 5)
- GGCX (gamma-glutamyl carboxylase)
- COX11 (cytochrome c oxidase copper chaperone COX11)
